Organism: Homo sapiens
Source: Enrichr library LINCS L1000 Chem Pert
Set type: genes differentially expressed after treatment with a drug or compound
Resource: https://clue.io/

Up-regulated or higher (96):
ABAT ABCA1 ACSF2 ACTB ACTL7A ADAM11 ADARB1 ADCY3 ADCY9 ADCYAP1 ADGRV1 AGPAT3 AGPAT4 AKR1A1 AKT1 ALDH9A1 ALDOA ALOX5AP AOX1 API5 ASAP2 ASCL3 ATP5MJ BLCAP C11orf71
CAP1 CAPN1 CAPN10 CAPRIN1 CASKIN2 CD164 CDKN2D CDKN3 CEP104 CFH CFLAR CHD5 CHD8 CLEC16A CLEC1B CLEC2B COPZ1 CREB1 CTDP1 DNAI7 DNMT3L DPM2 DTNA EYA2 FERMT2
FFAR2 GRM1 HAVCR1 HAX1 HBB HTR5A HTRA1 ICA1 ICAM2 IFNGR1 IL12A JPT2 KCNMA1 KDM4C KLK13 LEPR LHX1 MARS1 MFNG MVB12B MYG1 NFATC3 NMT1 NOX1 NRP1
NTRK2 NVL PAF1 PGM1 PKP3 PLEKHH3 PPP1CA PRCP SKIC2 SMYD3 STK10 SYK SYNRG TBC1D1 TCF12 TERF1 TMEM97 ULK2 XBP1 ZCCHC24 ZNF329

Down-regulated or lower (98):
ADAM3A, ADAMTS7, ADRB2, AHCYL2, ALOX12, ANXA11, AP2S1, AQP1, ARHGAP19, ASB4, ASGR2, ATP6V1D, ATP9A, ATXN7L1, BABAM2, BSPRY, BZW1, C19orf53, CADM1, CALU, CD59, CD84, CDC40, CDH19, CELA2B,
CEP290, CFLAR, CHD3, CHMP6, CLEC4M, CLPTM1, CLUL1, CNOT4, COL18A1, COPB2, CPE, CPEB1, CPOX, CREBL2, CRYAB, CRYZL1, CSRNP2, CSRP2, CTNNA1, CTTN, CXCR3, DENND6B, DNAJC9, DOT1L, DPF2,
EED, EFCAB14, EHBP1, FLNB, FOLH1, FOXO1, GPR107, GYS1, HLA-DRA, HMGCS1, ICAM3, IGSF3, KDELR2, LDAH, LOX, LPGAT1, MACF1, MTERF3, NCK2, NPC1, NREP, PIP4K2B, PSMB10, PSPH, PTPRF,
PVALB, QTMAN, R3HCC1L, RAB27A, RBM6, RGS10, RLBP1, RRP8, RXYLT1, SESN1, SMNDC1, STK25, TEDC2, TENT4A, TGFBR2, UBE3B, UBE3C, ZBTB3, ZMYM2, ZNF148, ZNF821, ZNF83, ZNF862

Gene list: CPC002 VCAP 24H-pkc-412-10.0
